Screen: Increased drug resistance in PANC-1, 5-fluorouracil 7.5 µM
Species: Homo sapiens
Database: BioGRID ORCS
Description: KO of the hit gene results in increased resistance to 5-FU in a PANC-1 cell background
Cells: PANC-1 (Pancreatic Cancer Cell Line)
Setup: Drug Exposure, 14 Days, 5-fluorouracil 7.5 µM
Phenotype: response to chemicals
Library: GECKO v2 (CRISPRn, knockout, Cas9)
Format: Pool, positive selection
Genes scored: 20590
Analysis: Log2 Fold Change (L2FC)
Hit criterion: Score.2 (p-Value) < 0.01
Study: Ramaker RC (2021), PMID 34049503

Hits (256):
RASL11A, ACTRT2, TRIO, MIR595, MIR4534, S100A13, ALPK3, PARP4, MIR597, SPRY4, LIPG, MIR124-1, A3GALT2, CCDC91, FAM161A, AREL1, OR7A5, MIR6737, SUGP1, CYS1, CRB2, TMEM154, BPIFC, DRAM2, CDO1,
DOLK, PRDM5, MIR3960, NEMF, CNNM4, DCAF11, CRABP2, DCTN4, MIR5705, MIR6855, PTH2R, KRTAP6-2, CDT1, MIR5008, MIR5187, TBC1D22A, MIR6820, CAPZB, KRT76, ATP5MK, GOLGA7, MIR4800, B3GNT7, ZNF571, TMEM50B,
EVI2A, PACC1, ME3, MIR4313, FAM234B, H4C6, MIR4297, ADGRG5, MIR4718, APPL1, DTX2, MCTP1, ARID2, MIR3686, FAM161B, TRMT10A, NPHP1, SIDT1, FBXW2, GJD3, GLYATL3, MIR107, OR51Q1, FSD1, SLC1A4,
TMEM244, STH, COG6, AMOT, KCNE3, MIR548M, CALML3, CROCC, IL36RN, PYCR2, FBLIM1, SERPINB12, NHSL3, MIR487A, ACVR1B, MSN, ALKBH1, PROB1, IL21R, RAG2, AMDHD1, RSPRY1, AGGF1, DLL1, CSTF3,
RIIAD1, KRTAP5-5, WDR25, ZNF283, INPP5F, VANGL1, ADGRG7, PALMD, ASB4, AVPR2, MRS2, PRELID3B, MIR4803, OR10Q1, CALHM4, UPK3B, MAP3K4, PGCKA1, MYPOP, FZD8, HTR2C, TBC1D25, GLTPD2, VEGFD, DIDO1,
ZKSCAN2, WDR7, MIR7162, OR1L8, ZSWIM5, ADTRP, RAF1, GNMT, GNLY, MED26, PDAP1, DUSP21, CPM, LINC02694, L2HGDH, MGAT2, TACC2, GJB4, CORO7, IRX2, MIR4636, SNIP1, MVB12B, MIR6837, ADAM2,
PHF19, MIR4656, TLR5, TMEM144, SLC22A17, PSG5, MIR181D, SIRT6, C1orf159, KRT32, SETDB2, CRCT1, TENM4, YBX3, BST1, CCR8, GOLGA4, NAP1L2, MED14, MIR3123, MIR3689D2, PTGFRN, SAMD11, PRR23A, MIR642B,
SYP, ZBTB11, KLHDC1, ZNF541, OSBPL11, TDRD3, MIR571, MIR508, EIPR1, XYLT1, ITGA1, E2F8, WASF1, SIRPG, MICALL2, MGAT5, KLHL11, MIR10B, MIR885, RAB18, MPDZ, BSPRY, PMS1, GINS1, PAGE5,
C11orf65, SHISA9, MED7, MIR502, TMEM60, COPS8, HSFX2, MIR3186, MIR3666, WHAMM, ATP6V0A1, ACBD5, MIR1302-7, MIR1973, FKBP6, PAIP1, APLP2, MIR6819, KLHL31, ARRDC1, CLCN2, DESI1, CD44, BMERB1, KLF14,
MICU2, CAD, MIR4754, MRPS10, DDN, UBN1, ACP4, ACP2, OTUD3, SFTPB, TBC1D31, FSHR, LSM4, PLXDC1, TTC31, BARX2, MIR548F3, MYBPC2, CYC1, DDTL, RTN4, SLC26A9, ATG5, MIR8085, CYP4V2,
H1-5, ZNF286A, ELAPOR2, NXF1, TRIM36, MIR3683
